# chlorcyclizine

Organism: Homo sapiens
Source: Harmonizome dataset LINCS L1000 CMAP Chemical Perturbation Consensus Signatures
Set type: small molecule perturbation
Association: gene-small molecule associations by differential expression of gene following small molecule perturbation
Measurement: gene expression by L1000 assay

Increased expression (4):
- CASP10 (caspase 10)
- KLHDC2 (kelch domain containing 2)
- NNT (nicotinamide nucleotide transhydrogenase)
- CDC25B (cell division cycle 25B)

Decreased expression (2):
NOS3, TRAPPC6A
